Organism: Homo sapiens
Source: DSigDB
Evidence: expression signature from Connectivity Map microarrays

Down in MCF7 cells (1):
- SEL1L (SEL1L adaptor subunit of SYVN1 ubiquitin ligase)

Up in MCF7 cells (11):
ATXN1 BHLHE40 CCN1 CRISPLD2 GDF15 JUN LPIN1 MGLL SAMD4A SIKE1 VCL

Compound: demecolcine
